Organism: Homo sapiens
Source: Enrichr library Table Mining of CRISPR Studies
Set type: hits from tables of published CRISPR screens

Genes (14):
STAT2, TP53, JAK2, CD4, TRAF1, BAX, CD25, P65, RAG1, MS4A1, STAT3, CD68, FAS, PARP

Gene list: Syrian hamster antibodies tested list, PMC6781508 (Table3)
Study: PMC6781508
